Organism: Homo sapiens
Source: Enrichr library LINCS L1000 Chem Pert
Set type: genes differentially expressed after treatment with a drug or compound
Resource: https://clue.io/

Up-regulated or higher (20):
- ATP6V1E1 (ATPase H+ transporting V1 subunit E1)
- BBX (BBX high mobility group box domain containing)
- BSPRY (B-box and SPRY domain containing)
- C2orf68 (chromosome 2 open reading frame 68)
- CHD3 (chromodomain helicase DNA binding protein 3)
- DICER1 (dicer 1, ribonuclease III)
- HEBP1 (heme binding protein 1)
- HSP90B1 (heat shock protein 90 beta family member 1)
- HSPH1 (heat shock protein family H (Hsp110) member 1)
- IGHM (immunoglobulin heavy constant mu)
- INVS (inversin)
- KANSL1L (KAT8 regulatory NSL complex subunit 1 like)
- MELK (maternal embryonic leucine zipper kinase)
- NREP (neuronal regeneration related protein)
- PRKCI (protein kinase C iota)
- PTK2B (protein tyrosine kinase 2 beta)
- RNF34 (ring finger protein 34)
- SYNGR3 (synaptogyrin 3)
- XK (X-linked Kx blood group antigen, Kell and VPS13A binding protein)
- ZNF586 (zinc finger protein 586)

Down-regulated or lower (11):
- HAVCR1 (hepatitis A virus cellular receptor 1)
- ENPP1 (ectonucleotide pyrophosphatase/phosphodiesterase 1)
- PIP (prolactin induced protein)
- ARSD (arylsulfatase D)
- NRTN (neurturin)
- KIF3B (kinesin family member 3B)
- DTNA (dystrobrevin alpha)
- NRSN2 (neurensin 2)
- PIP4K2A (phosphatidylinositol-5-phosphate 4-kinase type 2 alpha)
- RAB3GAP2 (RAB3 GTPase activating non-catalytic protein subunit 2)
- DUSP7 (dual specificity phosphatase 7)

Gene list: CPC008 PC3 6H-ncgc00182388-01-10.0
